CPC016 A375 6H-ag 82-10.0
Homo sapiens, Enrichr library LINCS L1000 Chem Pert

Set type: genes differentially expressed after treatment with a drug or compound
Resource: https://clue.io/

Up-regulated or higher (11):
PTGES, FZD9, MELK, LSM14A, AFF1, PPP2R5D, PTK2B, CREB1, KRT31, EHMT1, IDS

Down-regulated or lower (10):
- AKAP13 (A-kinase anchoring protein 13)
- ALX3 (ALX homeobox 3)
- C6orf62 (chromosome 6 open reading frame 62)
- CD7 (CD7 molecule)
- CLEC1B (C-type lectin domain family 1 member B)
- CMPK1 (cytidine/uridine monophosphate kinase 1)
- CPNE3 (copine 3)
- EYA2 (EYA transcriptional coactivator and phosphatase 2)
- HNRNPH2 (heterogeneous nuclear ribonucleoprotein H2)
- PLEKHH3 (pleckstrin homology, MyTH4 and FERM domain containing H3)
